# BRD-K67860401_GSK-3b Inhibitor VIII_PC3_6.0_h_10.0_um

Organism: Homo sapiens
Source: Harmonizome dataset LINCS L1000 CMAP Signatures of Differentially Expressed Genes for Small Molecules
Set type: small molecule perturbation
Association: gene-small molecule associations by differential expression of gene following small molecule perturbation
Measurement: gene expression by L1000 assay

Increased expression (56):
- 1060P11.3
- ARG2 (arginase 2)
- ARHGAP29 (Rho GTPase activating protein 29)
- ARMCX2 (armadillo repeat containing X-linked 2)
- BBOX1 (gamma-butyrobetaine hydroxylase 1)
- CD36 (CD36 molecule (CD36 blood group))
- CD9 (CD9 molecule)
- CENPE (centromere protein E)
- CFB (complement factor B)
- CHMP5 (charged multivesicular body protein 5)
- CRABP2 (cellular retinoic acid binding protein 2)
- CTNND1 (catenin delta 1)
- CXCL10 (C-X-C motif chemokine ligand 10)
- CXCL11 (C-X-C motif chemokine ligand 11)
- CXCL14 (C-X-C motif chemokine ligand 14)
- CXCL9 (C-X-C motif chemokine ligand 9)
- CYB5A (cytochrome b5 type A)
- DCLK1 (doublecortin like kinase 1)
- DCN (decorin)
- DEPP1 (DEPP autophagy regulator 1)
- DIPK1A (divergent protein kinase domain 1A)
- DUOX2 (dual oxidase 2)
- GMPR (guanosine monophosphate reductase)
- HLA-DQA1 (major histocompatibility complex, class II, DQ alpha 1)
- HOPX (HOP homeobox)
- HOXB2 (homeobox B2)
- IFIT1 (interferon induced protein with tetratricopeptide repeats 1)
- IGFBP5 (insulin like growth factor binding protein 5)
- IGL (immunoglobulin lambda locus)
- JCHAIN (joining chain of multimeric IgA and IgM)
- KLK5 (kallikrein related peptidase 5)
- LPAR6 (lysophosphatidic acid receptor 6)
- MAOA (monoamine oxidase A)
- MBNL2 (muscleblind like splicing regulator 2)
- NEFH (neurofilament heavy chain)
- OLFM4 (olfactomedin 4)
- PCP4 (Purkinje cell protein 4)
- PDGFRA (platelet derived growth factor receptor alpha)
- PDGFRL (platelet derived growth factor receptor like)
- PKP2 (plakophilin 2)
- PRKAR2B (protein kinase cAMP-dependent type II regulatory subunit beta)
- PTGS1 (prostaglandin-endoperoxide synthase 1)
- RET (ret proto-oncogene)
- RFTN1 (raftlin, lipid raft linker 1)
- SCUBE2 (signal peptide, CUB domain and EGF like domain containing 2)
- SERPINI1 (serpin family I member 1)
- SLC27A6 (solute carrier family 27 member 6)
- SNX7 (sorting nexin 7)
- SST (somatostatin)
- ST6GALNAC5 (ST6 N-acetylgalactosaminide alpha-2,6-sialyltransferase 5)
- TMEM158 (transmembrane protein 158)
- TPD52L1 (TPD52 like 1)
- UBE2J1 (ubiquitin conjugating enzyme E2 J1)
- UCHL3 (ubiquitin C-terminal hydrolase L3)
- VSNL1 (visinin like 1)
- ZFPM2 (zinc finger protein, FOG family member 2)

Decreased expression (35):
ADD3, AGR2, ALDH1A1, ANKRD10, ANKRD36B, ANXA6, BIK, BLTP2, C6orf62, CDH2, CTSZ, CXCL8, DNAJB1, DUSP2, EIF5, FOLR1, HSPA1A, IL27RA, IRS2, JMJD6, MAP2K6, MARCHF6, METRN, NME4, PIK3R1,
PTX3, RFX5, RPL37A, SCD, SERPINA1, SLC26A2, TNFRSF10B, TNPO1, TOB1, ZBTB20
